Perturbed factor: CDC5L (DataSet_04_002)
Organism: Homo sapiens
Source: KnockTF
Method: differential expression after knockdown or knockout of a transcription factor or cofactor; direction is not given

Most changed genes, in the source's order (500):
PYROXD2, XIRP1, SLC22A1, CCL2, ZNF781, ABCC3, ETNK2, SLC8A2, SCN4A, CCL3L3, CCNP, ARHGEF37, ARC, SERPINB2, CATSPERB, ADAM20, CARMIL3, SH3RF1, SLC60A1, HAS1, ANGPTL6, CCDC110, SLC23A1, GNGT1, ROBO1,
MYT1, ATL1, DHRS9, TMEM105, SIPA1L2, LRIG1, IGLON5, LTF, DPYSL3, MPZL2, KCTD19, MIR130B, COL6A2, TMCC3, GALNT13, SLC5A10, IRS1, GPR19, SAMD13, PPP3CA-DT, CRLF1, SHANK1, CTNNA2, KCND2, CROCCP3,
ARAP2, TMPRSS11B, AGBL2, SSPOP, DNAH6, CPAMD8, GPR183, CD4, GALNTL5, GBP4, ZMAT1, SATB1, SLAMF7, ZNF286B, SLC26A7, CGN, ASB15, CD274, BEGAIN, KCNK6, VGF, ATAD3C, TUBA8, ENPP6, P2RY11,
WNT16, TBC1D16, SERPINE1, INHBE, HIVEP2, PHLDA1, POTEF, SYT15, UPK1A, EML5, MDGA1, FNTB, ACTA2, CT45A1, GDAP1, SLC9A7, CEACAM1, NLRC4, TMTC1, ASCL1, NPY1R, ARHGEF33, VASN, TULP2, TRNP1,
FUT3, SPATA6, FXYD1, ZNF382, SMAD9, RASGEF1C, TMPRSS15, MAML3, SYT1, TFAP2A, GCNT3, OLFML2B, PDCD1, ZNF470, NKD2, PCK2, FOS, B9D1, GMFG, FAAH, XG, CLDN6, PRR9, MSI1, CLMN,
PDZK1IP1, EPHX2, HSPA12A, GFAP, ARHGAP23, ALDH3B1, KCNG1, CACNA1B, LOXL3, COL2A1, DCST2, ALPK3, PTENP1, GALNT3, TNS4, CYB5D2, MARCKS, CPNE5, EDA, SEC16B, EGR1, LTBP2, PLB1, DCAF4L1, GJC2,
TSPAN15, WFIKKN1, CACNA2D4, TNMD, SLC15A2, PLPP7, LDB2, MTRNR2L8, ROPN1L, SSH3, FJX1, TPTE2P2, CCDC144BP, UFSP1, PRDM11, NINL, IGFBP3, CCNB3, CSGALNACT1, CTLA4, AMN, SOX7, UCP3, OR6A2, KANK3,
ABCC13, GVINP1, FCGBP, NPAT, ARK2C, JMJD7, POLN, SLC13A4, FAM53A, DNAJC22, HAVCR1, HMGA2, CGREF1, MYO16, DTX3, AMACR, NRCAM, TSPAN10, DOCK8-AS1, SSTR3, SOX13, SERPINB8, TRDN, KCNN2, C8G,
TNFRSF11A, SLC24A2, WWTR1, OR4F21, MS4A6A, SOSTDC1, MTTP, FRG2C, ATP6V1E2, PPAN, SULT1A1, BEST2, PDZK1, CATSPER2P1, LRRC4B, RRAD, TLCD3B, SETD1A, PTGDS, LEMD3, ARMC3, ALDH1L2, IL2RB, MYO15B, ENC1,
GAGE10, DUOX2, CCDC13, ACSM1, TLE2, GJA3, TKTL2, TCF7L1, FBXO43, C9orf43, PIGR, LRRN2, PIPSL, C3orf70, ZNF667, LTB, TNF, FMN1, STC1, BICDL1, SAMD9, RDM1, PALM2AKAP2, DDX43, PSD2,
POU2F2, GPR174, EGR3, SYCE2, MYLK2, FMO5, ASS1, ARHGEF5, MARCHF1, RPUSD1, LRIT3, SPACDR, FCGR1BP, PPIL6, LAMA2, CFAP206, GTF2IRD2, DNAJC2, CRIP3, IL20RB, PDZD4, CATSPERG, CYP2D6, MYH15, MAGED4,
HKDC1, F2RL1, OR51I1, CASC2, HTR7P1, CTSO, C6orf163, PIK3R2, IL33R, KLF4, ZNF75A, SCG5, CNTN5, GRIN1, ODAD3, WFS1, C9orf163, H3C12, ATP4A, SGK1, FOXG1, MGAT4A, GAS2, F2RL2, IGF2,
ELOVL2, GLB1L, S1PR3, KCNMA1, TMPRSS5, TNFSF12, MORN1, CLCA1, UGT2A1, ALOX5, ANTXR1, C2orf15, TMEM145, SLX1B, GPAT2, BRME1, TMED6, PYGM, BMAL2, CPA5, IFT140, CYTH4, SPDEF, DLK2, SLC25A45,
MASP1, BHLHA15, CPZ, KIF18B, CNKSR1, SGK2, ZNF335, TMEM187, ECHDC2, ZNF534, COL11A2, ZFP37, HIVEP3, CDKL3, PEX11G, UBD, KIF25, SAMD11, LRRIQ3, LRRK2, PBX3, TMEM132A, BSPRY, NAALADL1, KCNQ5,
GSTO2, PEG10, RNF32, NUDT8, AFAP1, ZNF202, CFAP119, ZNF311, ADAM22, PPP1R3F, CAMK2A, CCDC80, ABLIM1, CLEC4M, GCK, NKX3-2, APOA4, COL12A1, POPDC1, LCT, RHOU, NKX2-2, SIGLEC9, FRMD1, SLFN13,
SYTL3, LDHD, KRT4, NMUR1, HOXD8, RIMKLA, PXT1, TDRD6, C9orf153, LTA, CUL7, WIPI1, SULT2B1, ACY1, ABHD14A-ACY1, TSPAN31, LAMP3, PRR4, NTN5, SLC26A4, FMN2, SCN9A, ALPK1, TSGA10, AKNA,
PRR19, MYBPHL, FOSB, NLRX1, BEST1, C11orf96, FZD3, H6PD, FCGR2A, SH3PXD2B, ZNF648, FOXD2, OR2AG2, CDC42EP2, PKD2, SLC67A1, CDC5L, RASD1, USP43, FES, KCTD12, RALGPS1, TNK1, NLRP14, KRT13,
CDON, FPGT-TNNI3K, RTKN2, TMEM170B, NR1H2, PRTG, SERINC4, IPPK, DUOX1, ANXA3, GLI1, CHRD, IL21R, ZNF214, ERF, THSD1, SLC14A1, PIK3R5, CD14, FREY1, H1-3, CSRNP1, DORIP1, TRAPPC6A, RPH3A,
TMEM106A, GEM, LOC440910, RAB26, TXK, CHD5, HSD11B1L, B4GALT6, BAAT, SCARA5, SLFN11, SLC38A3, SAMD5, HLA-DMA, KRT42P, CD302, LOC100133091, PNMA3, ZNF516, NOP2, SH3KBP1, TLR5, EFHD1, DNAH12, MESP2,
ATG14, CLASRP, DCHS1, AS3MT, GPATCH3, TSPYL3, ACBD4, NRN1, STK32A, MCOLN1, BCKDHB, LRRC23, ANKRD55, CEBPA, CDK11A, HBEGF, NAB2, TAF1C, NOS1AP, ATP1A3, ERMN, USH1G, AKAP7, ARSG, KRI1
